Gene set: LB-100_LS 180
Species: Homo sapiens
Database: Harmonizome dataset Tahoe Therapeutics Tahoe 100M Perturbation Atlas
Description: LB-100 perturbation in LS 180 cell line (Tahoe Therapeutics)
Set type: drug perturbation
Association: gene-drug perturbation associations by differential expression of gene following drug perturbation
Measurement: gene expression by RNA-seq

Increased expression (100):
MYO1E, FAT1, EXT1, LMO7, ZC3HAV1, HSPA8, RPS12, ALCAM, LDHA, B2M, EEF1A1, SVIL, MT2A, CRIM1, IFIT2, ONECUT3, TTC3, SQSTM1, PRG2, PPP1R15A, LAMA4, EGFR, RIGI, PPP3CA, AKAP12,
ZSWIM6, POF1B, ISG15, MYO5B, ASPH, RPL3, NAB1, CEACAM5, RPS2, RPL37A, SOX9, DNAJA1, GOLGB1, EIF3A, SEPTIN9, NFAT5, SLCO1B3-SLCO1B7, MPRIP, AFF1, DYNC1H1, TRAPPC9, MUC13, YWHAE, SAMD4A, TMED2,
MARCHF3, SMAD2, SYNE2, LURAP1L, HIVEP2, RAPGEF2, IFIT3, CALR, INTS6, CD47, MYH14, ARHGAP21, CLIP2, CUX1, UNC13B, NEBL, KANK1, CATSPERB, GRB10, MACF1, OASL, SPTAN1, DUSP16, SLC12A2, GAREM1,
SLC9D1, BRD2, B4GALNT3, STAT1, SLC1A1, HNRNPU, CYP3A5, TGFBR3, HYOU1, RPS27A, CD44, MYH9, CTSB, BACE2, EIF4B, APLP2, SMAD3, TACC2, FBXO11, IFIH1, EGLN3, CEMIP2, CXCL8, GMDS, ETS2

Decreased expression (100):
PTMA, TMSB10, GAPDH, NPSR1, GPRC5A, HSPA5, TXNIP, S100A6, PABPC1, NDRG1, MUC6, P4HA1, HSPD1, MED13L, FAM13A, PTBP3, TNS4, EPCAM, RPLP0, ZNF292, RBPJ, ANXA2, ESYT2, RPL35A, YWHAZ,
GPHN, UBA6, PERP, SERPINB1, TPT1, RPL34, CD46, PHLDA1, NALF1, HMGA1, TM9SF3, PPARG, CALB1, SETD5, NCOR1, FLNB, GCC2, PIGR, TNFRSF10B, SLC35A3, RPS6, DLG1, PPP2R2A, NFIA, CCNY,
SCD, BIRC6, MLEC, ATP1B1, LRBA, EZR, CBX3, LGALS4, KRT19, CEMIP, HSD17B12, ATP8B1, ITGA6, INSIG1, RPS19, USP3, RPL11, FBXW7, SPPL3, PTPRR, RAB6A, RPL12, FNBP1L, CSDE1, RPLP1,
TFF3, FERMT1, EREG, DEK, CCNI, EXOC1, PAN3, RAB3GAP1, MDM2, IBTK, GNAQ, KLF3, PRSS3, S100A10, VDAC1, AHNAK, DDIT4, ACTR2, CAPZA1, SLC7A11, PFN1, ZMYM2, LOC112694756, RSF1, AGR2
